# CPC006 MCF7 6H-4-demethoxydaunorubicin hydrochloride (65)-0.08

Organism: Homo sapiens
Source: Enrichr library LINCS L1000 Chem Pert
Set type: genes differentially expressed after treatment with a drug or compound
Resource: https://clue.io/

Up-regulated or higher (43):
- ACSF2 (acyl-CoA synthetase family member 2)
- ADH5 (alcohol dehydrogenase 5 (class III), chi polypeptide)
- AKAP13 (A-kinase anchoring protein 13)
- APOBEC3A (apolipoprotein B mRNA editing enzyme catalytic subunit 3A)
- ARL4A (ARF like GTPase 4A)
- CALU (calumenin)
- CAST (calpastatin)
- CCDC177 (coiled-coil domain containing 177)
- CLASP2 (cytoplasmic linker associated protein 2)
- CPD (carboxypeptidase D)
- CYP1A2 (cytochrome P450 family 1 subfamily A member 2)
- DGCR6L (DiGeorge syndrome critical region gene 6 like)
- ELAVL2 (ELAV like RNA binding protein 2)
- ELP4 (elongator acetyltransferase complex subunit 4)
- ENC1 (ectodermal-neural cortex 1)
- ENDOU (endonuclease, poly(U) specific)
- FBXO24 (F-box protein 24)
- FRS2 (fibroblast growth factor receptor substrate 2)
- GDF10 (growth differentiation factor 10)
- GNL3L (G protein nucleolar 3 like)
- HTR5A (5-hydroxytryptamine receptor 5A)
- IER3 (immediate early response 3)
- IFT122 (intraflagellar transport 122)
- IL16 (interleukin 16)
- MAP2K2 (mitogen-activated protein kinase kinase 2)
- MEIS3P1 (Meis homeobox 3 pseudogene 1)
- MT1G (metallothionein 1G)
- MTMR7 (myotubularin related protein 7)
- NBR1 (NBR1 autophagy cargo receptor)
- NCR3 (natural cytotoxicity triggering receptor 3)
- NOX4 (NADPH oxidase 4)
- NR1H2 (nuclear receptor subfamily 1 group H member 2)
- OGT (O-linked N-acetylglucosamine (GlcNAc) transferase)
- PTMA (prothymosin alpha)
- SH3BP5 (SH3 domain binding protein 5)
- STXBP1 (syntaxin binding protein 1)
- ZNF821 (zinc finger protein 821)
- ZNF83 (zinc finger protein 83)
- ZSCAN32 (zinc finger and SCAN domain containing 32)
- ZWILCH (zwilch kinetochore protein)
- ZWINT (ZW10 interacting kinetochore protein)
- ZXDB (zinc finger X-linked duplicated B)
- ZXDC (ZXD family zinc finger C)

Down-regulated or lower (59):
PLK1, ANK2, HGF, ARMC8, GPATCH3, CASP3, C2CD2, ATP5MG, ANKRD27, FERMT2, BCKDK, CAV1, ACOT13, GPR25, CASP10, PSME2, WDR26, RPN1, ARHGAP25, NPC1, APAF1, EPB41L1, GFI1B, COL5A1, DAXX,
SGCB, DENR, STAT5B, ACRV1, CDH18, DHRS2, ATP5MJ, CD47, TFDP1, APRT, EGFR, SGF29, OXCT1, HROB, GORASP2, CD86, ANKRD36BP2, CD84, BTN3A1, AMIGO2, COL4A6, PUM2, DEGS1, AFF1, ELMO1,
BCL10, MYL9, ASB1, ARHGEF40, CLDN9, ELOC, GUCA2B, PCM1, BAD
